Organism: Homo sapiens
Source: Harmonizome dataset Carcinogenome Chemical Perturbation Carcinogenicity Signatures
Set type: small molecule perturbation
Association: gene-small molecule perturbation associations by differential expression of gene following small molecule perturbation
Measurement: gene expression by L1000 assay

Increased expression (54):
DDIT4, EGR1, TRIB3, TRIB1, STIMATE, IER3, CCP110, MYC, ANO1, FOSL1, NUDT9, IL4R, CNPY3, GPATCH8, CIAO3, LSR, ABCC5, TCFL5, AXIN1, DUSP6, UBQLN2, RRS1, CXCL2, HYOU1, CXCR4,
PCK2, MTHFD2, UFM1, MAP7, NOTCH1, INPP1, ARHGEF2, C2CD2, CD55, TNFRSF21, RELB, HPRT1, RBM15B, ADAT1, LOC128125814, PTS, LPAR2, EPHA2, IER2, ICAM1, TERF2IP, PDGFA, KCTD13, ZFP36, GOLT1B,
FDX1, BCR, ATF3, SQSTM1

Decreased expression (29):
CCNB2 ZNF586 CDC25B PCNA FASTKD5 PSRC1 HACD3 RPS4Y1 IARS2 OXA1L TLR4 CCNB1 SUV39H1 PLEKHJ1 NRIP1 THAP11 ITGAE COG2 MALT1 PGAM4 CPSF4 CDC20 YTHDF1 CCDC25 NLRP2B
LSM6 POLE2 NUP62 COX16

Gene list: CRCGN014_HEPG2_3H:O20
5,7-dichloro-4-(4-fluorophenoxy)quinoline 21.42 um perturbation at 3 h in HEPG2 (Carcinogenome)
